Gene list: CPC008 HEPG2 6H-vu0365121-1-10.0
Species: Homo sapiens
Database: Enrichr library LINCS L1000 Chem Pert
Set type: genes differentially expressed after treatment with a drug or compound
Resource: https://clue.io/

Up-regulated or higher (84):
CLDN7, APEH, ANXA11, ZNF287, SLC5A6, CACNG5, HTR5A, ATP6V0E1, ASMTL, TANC2, CGREF1, CDC40, BNIP3, DPYSL3, BMP8A, BCL6, DENR, BAHCC1, CAPG, CHMP1B, GNAQ, AP1M2, DYRK2, ENDOU, CH25H,
RAB11FIP2, ATP2B1, ZFP36, NXT1, TWF2, CCNF, CTRL, BCR, GABRB3, JPT2, ERVMER34-1, SYK, OTOF, ATP11A, FMO2, HEATR1, HLF, SPAG7, DKK3, CD244, PYGL, ATG10, TALDO1, GULP1, AKR1B1,
HLTF, BCLAF1, DEXI, MTCL1, ATXN10, LOC644450, MELK, CCR9, B4GALT4, PKP3, CHRNA9, CNPY2, ATP2C1, BNC2, SH3BP5, ARHGAP25, BOP1, AKIRIN2-AS1, APBB2, NPR2, AICDA, BPESC1, HEBP1, CACNG4, APOE,
KIF5C, STK10, FNDC3A, ITGB4, AURKA, CHI3L1, AKR1A1, ACTL8, ESR1

Down-regulated or lower (82):
- ABCC6 (ATP binding cassette subfamily C member 6)
- AGGF1 (angiogenic factor with G-patch and FHA domains 1)
- AKAP13 (A-kinase anchoring protein 13)
- API5 (apoptosis inhibitor 5)
- APLNR (apelin receptor)
- APRT (adenine phosphoribosyltransferase)
- ARHGAP26 (Rho GTPase activating protein 26)
- ARHGEF17 (Rho guanine nucleotide exchange factor 17)
- ASS1 (argininosuccinate synthase 1)
- ATP6V0A1 (ATPase H+ transporting V0 subunit a1)
- BIRC3 (baculoviral IAP repeat containing 3)
- BTF3P11 (basic transcription factor 3 pseudogene 11)
- C3 (complement C3)
- CAPNS1 (calpain small subunit 1)
- CBFA2T2 (CBFA2/RUNX1 partner transcriptional co-repressor 2)
- CCNC (cyclin C)
- CCR1 (C-C motif chemokine receptor 1)
- CHST3 (carbohydrate sulfotransferase 3)
- COL4A3 (collagen type IV alpha 3 chain)
- CPNE6 (copine 6)
- CPOX (coproporphyrinogen oxidase)
- CRISP3 (cysteine rich secretory protein 3)
- CRK (CRK proto-oncogene, adaptor protein)
- DCAF11 (DDB1 and CUL4 associated factor 11)
- DYNC1LI2 (dynein cytoplasmic 1 light intermediate chain 2)
- ECPAS (Ecm29 proteasome adaptor and scaffold)
- FBXO21 (F-box protein 21)
- FZD9 (frizzled class receptor 9)
- GMFB (glia maturation factor beta)
- GRM4 (glutamate metabotropic receptor 4)
- HTR3A (5-hydroxytryptamine receptor 3A)
- ICAM3 (intercellular adhesion molecule 3)
- IFT122 (intraflagellar transport 122)
- IFT81 (intraflagellar transport 81)
- IGFBP1 (insulin like growth factor binding protein 1)
- IGFBP2 (insulin like growth factor binding protein 2)
- IGHM (immunoglobulin heavy constant mu)
- INHBE (inhibin subunit beta E)
- INO80B (INO80 complex subunit B)
- IPO7 (importin 7)
- ITGB3 (integrin subunit beta 3)
- ITPK1 (inositol-tetrakisphosphate 1-kinase)
- KXD1 (KxDL motif containing 1)
- LHX1 (LIM homeobox 1)
- NFIB (nuclear factor I B)
- NPBWR2 (neuropeptides B and W receptor 2)
- NPM1 (nucleophosmin 1)
- NR2E3 (nuclear receptor subfamily 2 group E member 3)
- NR2F6 (nuclear receptor subfamily 2 group F member 6)
- NR4A3 (nuclear receptor subfamily 4 group A member 3)
- OXCT1 (3-oxoacid CoA-transferase 1)
- PDGFRA (platelet derived growth factor receptor alpha)
- PDIA6 (protein disulfide isomerase family A member 6)
- PHKA1 (phosphorylase kinase regulatory subunit alpha 1)
- PMP22 (peripheral myelin protein 22)
- PMPCA (peptidase, mitochondrial processing subunit alpha)
- PNLIPRP2 (pancreatic lipase related protein 2 (gene/pseudogene))
- PRPF4 (pre-mRNA splicing tri-snRNP complex factor PRPF4)
- PRR5 (proline rich 5)
- PSMD10 (proteasome 26S subunit, non-ATPase 10)
- PTN (pleiotrophin)
- PVR (PVR cell adhesion molecule)
- QKI (QKI, KH domain containing RNA binding)
- RARB (retinoic acid receptor beta)
- RASA1 (RAS p21 protein activator 1)
- RFC2 (replication factor C subunit 2)
- RNF128 (ring finger protein 128)
- RPL39L (ribosomal protein L39 like)
- SLC19A4P (solute carrier family 19 member 4, pseudogene)
- SLC27A3 (solute carrier family 27 member 3)
- SNHG20 (small nucleolar RNA host gene 20)
- ST3GAL6 (ST3 beta-galactoside alpha-2,3-sialyltransferase 6)
- SYNRG (synergin gamma)
- TAFAZZIN (tafazzin, phospholipid-lysophospholipid transacylase)
- TAPBPL (TAP binding protein like)
- TBC1D1 (TBC1 domain family member 1)
- TBXA2R (thromboxane A2 receptor)
- TG (thyroglobulin)
- TNFRSF21 (TNF receptor superfamily member 21)
- WASHC3 (WASH complex subunit 3)
- ZNF821 (zinc finger protein 821)
- ZNF83 (zinc finger protein 83)
